Msi2 Leukemia stem cells (LSCs) Knockout GSE64545
Mus musculus, Enrichr library RNA-Seq Disease Gene and Drug Signatures from GEO

Study: GSE64545
Set type: genes differentially expressed between conditions of a GEO RNA-seq study
Resource: http://www.ncbi.nlm.nih.gov/geo/

Up-regulated or higher (498):
Kifc1, Gnb1, Cish, Rpl18, mt-Co3, Top2a, Prkcd, Tubb4b, Ero1a, Nbeal2, Rac1, Gba1, Ptpn6, Map7d1, Gm10709, Selplg, Tpi1, Incenp, Myh9, Lasp1, Tpm3, Elf1, Mknk2, Gga1, Tcf4,
Atg9a, Tnfrsf1b, Emp3, Pde2a, Dnm2, Jpt1, Ifi213, Ikbke, Npc2, Gm8730, Actn4, Gpx1, Gdi1, Jund, Myl6, Tmem43, Iqgap1, Gnai2, mt-Co1, Psd4, RP23-179K7, Slc25a11, Mki67, Kif18b, Ppp2cb,
Ctsd, Aldoa, Chil3, Kmt2d, Cyfip2, Atp6v1a, Wdr1, Lbr, Csnk2b, Cfl1, Cenpf, Vcl, Dpp7, Srebf2, Coro1a, Lgals3, Hcls1, Creb1, Cltb, Triobp, Aacs, Fanca, Rab5c, Gpi1, Pstpip1,
Tubb5, Pygl, Acap1, Hmgn2, Stxbp5, Nusap1, Plp2, Surf4, Lpgat1, Aak1, Emb, Ptgs1, Fasn, Clec5a, Notch1, Cyrib, Tcirg1, Ptp4a3, Unc93b1, Rasgrp4, Ptpre, Nucb1, Pml, Gm9843, Plekho2,
Rps11, Abca7, Cbl, mt-Atp6, Adam15, Trem3, Cdc50a, Gdi2, Naa60, Coro7, Hnrnpab, Mtmr9, Ddx3y, Arpc2, Cstdc4, Pnp, Gltp, Pilra, Cd14, Tagln2, Mrpl17, Stag3, Hspa8, Rps19, Gm8210,
Runx2, Neu1, Kif23, Capg, Tgm2, Slc43a3, Ptpn1, Ahcy, Slc36a1, Gm29216, Rps15a, Atp6v0d1, Tbc1d10b, Cnn2, Csf2ra, Grk6, Mtmr3, Stfa1, Ifi30, S100a9, Tuba1b, Hnrnph2, Hk1, Atp6ap2, Diaph1,
Cdca3, Ccdc88c, Prc1, Hmgb2, Ctsa, Ppp1ca, Kdm5d, Mgst2, C3, Rpl41, Tfec, Capn1, Ldlrap1, Msn, E2f2, Tmsb4x, Chd9, Cebpe, GM15662, Slfn2, Sema4a, Itpripl2, Miga1, Ccnd3, Eif3j1,
Stmn1, Lars2, Cd33, Elovl1, Megf9, Lcn2, Lyz2, Klhdc4, Lta4h, Vps35l, Csrp1, Ly6k, Myo7a, Mapk3, Thbs1, Cdkn1a, Lamp2, H3f3b, Cdc42se1, Ppt1, Rps27l, Ncf1, Sgms2, Mbnl1, Zbtb7b,
Rpl27-ps3, H2-D1, Ncf4, Sh3bp1, Phlda3, Anxa11, Tpt1, Ankrd44, Gsr, Ccnf, Psmb5, Arfgef1, Gca, Nlrx1, Stxbp2, Clic1, Vamp8, Sorl1, Fermt3, Bcat1, Lamp1, Ppp1cb, Ap5b1, Pnkp, Lss,
Itm2b, Cd63, Ywhah, Stt3b, Dnase2a, Rnh1, Ftl1, Ccdc88b, Rps6ka1, Tln1, Abcd2, Ifitm2, Uba52, Gabarap, Tacc3, Gm7336, Cast, Vasp, Sc5d, Adgrg3, Fads2, Gm13841, Apobec3, Rpl39, Dock8,
Sidt2, Itgb2, Ano10, Prelid1, Itgal, Scd2, Hebp1, Ldlr, Fhip1b, Capns1, Plxnd1, S100a6, Elane, Ngp, Cd68, Acly, Arhgap4, Abca2, Myo9b, Cotl1, Ap2s1, Cd177, Itgam, Fdps, Cd47,
Arhgef2, Ifitm3, Gm9625, Mtus1, Dok3, Smc4, Rhoa, Tcn2, Elf4, Bak1, H3f3a, Ptma, Pi16, Pitpna, Ccna2, Iqsec1, Mast3, Sun2, Gmip, Atp6v1c1, Arpc1b, Slc48a1, Arap3, Kpna2, Add1,
Ubc, Eif2s3y, Psrc1, Csf2rb, Grn, Actr3, Tcf19, Tpp1, Ppp1r18, Spn, Ceacam1, Akt1, Mreg, Jup, Pik3cd, Mob1a, Myl12a, Tspoap1, Cebpb, Dpp3, Hipk1, Slc28a2, Slc35e1, Exoc4, Kmt2a,
Cers2, Slc68a1, Fcer1g, Nomo1, Prdx5, Zmat3, Get3, Edf1, Atp6v0e, Idi1, Rps6, Npepps, Trp53inp1, Abca13, Gtse1, Aprt, Slc40a1, Pfn1, Bax, Acsl1, Dgat2, Washc2, Stom, Pglyrp1, Fxyd5,
Rab1b, Ap5z1, Igsf6, Fgd4, Rps15, Coro1b, Myo1f, Cfp, Foxp1, Ezr, Pcbp1, Ctsb, Arrb2, S100a8, Ifi27, Ptbp3, Ccng1, Syne1, Amfr, Arpc4, Efhd2, Hsd11b1, Esyt1, Myl12b, Lrch4,
Gnai3, Psmd13, Fli1, Palm, Ckap4, Gnb2, Mbd6, Pitpnm1, Ikzf1, Actg1, Rps27a-ps3, Tyrobp, Xpc, Cybb, Dhcr24, Serinc3, Sdf4, Gstm1, Rps13, Atp6v0c, Arhgdib, Myo5a, Pbx3, Hvcn1, Dstn,
Klhl6, Pgp, Msrb1, Rin3, Pxn, Arhgdia, Wwp2, Cap1, Fth1, Atp2a3, Cdk6, Rrm2, Tmsb10, Wbp2, Adipor2, Mapre1, Nt5e, Pcna, Itpr2, Calm1, Ywhab, Foxm1, Arl6ip1, Vps11, Laptm5,
mt-Atp8, Bmal2, BC100530, Selenop, Rab27a, Helz2, Hnrnpul1, Ehmt2, Ly6a2, Vsir, Cdc42, Rpl10a-ps1, Sh3bgrl3, Rac2, Ctsz, Mfsd1, mt-Co2, Rhog, Cox5a, Tkt, Reep5, Taldo1, Mpc2, Racgap1, Gm12918,
Rad21, P4hb, Tuba1c, Rps13-ps2, Capzb, Zdhhc18, Slc6a6, Spns1, Rbm3, Srebf1, Gm13456, Calm2, Isyna1, Tle5, Apobr, Pkm, Rnf26, Myo1g, Nfam1, Cchcr1, Marcksl1, Sort1, Flna, Mcemp1, Snx2,
Actr2, Bcor, Gys1, E2f8, Alox5ap, Tmem63a, Grk2, Fes, Ripk3, Spi1, Commd3, Cyba, Glmp, Tuba4a, Gapdh, Aldh2, Atp6v0b, H2az1, Sumf1, G6pdx, Ms4a3, Pkn1, Nagpa

Down-regulated or lower (499):
Eif4ebp1, Aars1, Cox4i1, Ahcyl, Atp11b, Tpr, Sec61a1, Umps, Top3b, Dkc1, Rbbp7, Trim28, Rpl10a, Cbx5, Atf4, Clstn3, Cited2, Rpl22, Cdca7, Macf1, Parp1, Set, Elk3, Eif2s3x, Fus,
Nucleolin, Ghitm, Btf3, Fkbp4, Srsf1, Ewsr1, Phgdh, Tm7sf3, Luc7l3, Gnptab, Ssr2, Rpl8, Txndc5, Dcun1d1, Eif3c, Cluh, Man2b1, Lratd2, Eprs1, Psme4, Rpsa, Mospd3, Hoxa9, Pa2g4, Igf1r,
Serp1, Srp68, Cdt1, Rbm39, Tcof1, Fubp1, Atp13a2, Acot7, Mrpl33, Hnrnph1, Hnrnpa0, Pdia6, Gm21092, St8sia4, Eif4b, Ppip5k2, Sfpq, Wdr26, Wbp11, Mlec, Dld, Rpl3, Zfp106, Heg1, Fkbp1a,
Shmt2, Nap1l1, Znrf1, Gars1, Gfi1, Hnrnpa2b1, Hells, Pabpc1, Morf4l1, Hectd1, mt-Nd1, Mpo, Rps5, Hp1bp3, Atp5f1a, G3bp1, Gpx3, Klhl5, Slco4a1, Ash2l, Ostc, Supt16, Rnf213, Phkb, Prrc2c,
Serpinb1a, Oxct1, AC149090, Eef2, Nisch, Herpud1, Akap13, Strbp, Man2a2, Rps2, Wdr43, Ehd4, Phf10, Slc16a1, Mthfd2, Atp8b4, Myc, Lyl1, Topbp1, Hmgb1, Pgam1, Mcm3ap, Usp7, Ssrp1, Wdr12,
Traip, Rpl7a, Lonp1, Gvin4, Rpl6, Rere, Ap3s1, Psip1, Hspa5, Fam117a, P2rx3, Zc3h11a, Aco2, Pcna-ps2, Dsp, Mat2a, Adam17, Spata13, Pebp1, Mthfd1l, Uqcrb, Rps9, Cd24a, Fh1, Wars1,
Pcbp2, Ipo5, mt-Nd5, Tax1bp1, Eef1a1, Spp1, Muc13, LHFP, Ppp6r1, Top2b, Padi4, Arglu1, Bclaf1, Asns, Six1, Fam120a, Mif, Tnpo1, Nedd4, Phka2, Svip, Rpl36a, Dgkd, Mgat5, Eno1,
Dgkz, Mcm7, Rpl7, Tardbp, Sgip1, Anapc1, mt-Nd4, Slc7a1, Kpnb1, Aldh18a1, Ybx3, Pgk1, Fnbp1l, Erbin, Mib1, Uck2, Eef2k, Sars1, Rpl23a, Msi2, Itga6, Gtf2i, Serbp1, Rnf220, Nup85,
Rev1, Rpl9, RP24-560O24, Macroh2a1, Sell, Edem1, Cmah, Hspa4, Tmx4, Nnt, Zfp36l2, Rps13-ps1, Rps12, Clec2i, Gnl3, Hp, Sos2, Atp5f1b, Ptgr1, Eif3f, Srrm2, Prtn3, Nhsl2, Rsl1d1, Hspd1,
Odc1, Nars1, Nop56, Ndrg2, Hsp90b1, Tle3, Wsb1, Ralgapa1, Rpn2, Clic4, Bub1b, Wipi2, Sting1, Lmo2, Ctsl, Npm1, Iars2, Ifngr1, Gpt2, Rab2a, Mtdh, Rpl29, Ubr2, Slc44a2, Srsf2,
Gm15500, Ankrd11, Ddx17, Nop10, Rps23-ps1, St13, Iars1, Snhg11, Fam107b, Taf15, Rcc2, Hsp90ab1, Pnisr, Amd1, Penk, Rab44, Tfdp1, Slc25a3, Slpi, Paics, Ttll4, Gart, Rps17, mt-Cytb, Lman1,
Luc7l, Cnbp, Arl5a, Ddx3x, mt-Nd2, Rpl4, Tbc1d9b, Stk26, Dennd4a, Nolc1, Gm15459, Pcdh7, Anp32b, Nktr, Lars1, C1qbp, Nin, Chd7, Cct8, Trap1, Hpgd, H2ax, Mcm4, Nasp, Ipo7,
Glipr1, Naca, Pfkp, Clec12a, Nt5dc2, Eef1b2, Atp2a2, Rpn1, Mpnd, Ctsg, Cdc45, Ly6c2, Ikzf2, Eif4a2, Txnip, Hnrnpu, Lgals1, Asap1, Srsf5, Sdha, Slc7a5, Cct3, Idh2, Ruvbl2, Srm,
Hes6, Psat1, Ighm, Eif2s2, Ppid, Frat2, Spcs2, Slc25a12, Rpl21, Phb2, Eml5, Sptbn1, Skap2, Oaz1, Hjurp, Nup210, Pfas, Polr2m, Eif3a, Pdha1, Deptor, Mcm6, Ddx5, Myb, Rps6-ps4,
Hdlbp, Ccnd2, Milr1, Hmgb3, Ankrd10, Caprin1, Pabpc4, Prpf8, Ddb1, Nlgn2, Tmem131l, Ide, Ctr9, Cdk4, Il16, Jmjd1c, Xpot, Tsc22d2, Gxylt1, Itgb1, Gatm, Nup62, Cct5, Rpl13a, Srpk1,
Pck2, Nopchap1, Gnas, Mef2c, AI314180, Hmga1, Eif4g1, Rrp1, Plek, Got2, Cnot1, Slc38a2, Cmtm7, Ssr3, Fabp5, Plac8, Mib2, Huwe1, Ankrd28, Cldn15, Eya1, Stk4, Snd1, Ankrd13a, Hk3,
Hspa9, Eef1g, Ncor1, Hnrnpk, Cd93, mt-Nd4l, Rack1, Vps13c, mt-Nd6, Hyou1, Bzw2, Hnrnpa1, Ifitm1, Epha7, Fut8, Ddx21, Ywhaz, Ppm1f, Erdr1x, Calr, Akr1a1, Rsrp1, Mcm2, Rps4x, Ola1,
Srgn, Ldha, Dctn1, Wee1, Pold1, Csnk1a1, Asph, Ccl3, Mrfap1, Rpl17, Igfbp4, Rps27, Chd4, Rplp0, Rps12-ps3, Shmt1, Csgalnact2, Rps18, Sephs2, St14, Egln3, Sub1, Rps23, Nop58, Ogt,
Ivns1abp, Klhdc2, Lig3, Atxn2l, Hnrnpdl, Slc16a3, Kdm5b, Ppic, Strap, Nsun2, Nkg7, Slc3a2, Eif1a, Ctnnb1, Dnajc10, Atf6, Hspa2, Cox8a, Mybbp1a, Pdk1, Mrpl19, Lrrc58, Ep400, Nup205, Cct4,
Kdm5c, Rabgap1l, Larp1, Slc25a37, Mogs, Tmem156, Mylk, Rpl10-ps3, Ssr1, Alas1, Psph, Limd2, Gsn, Atp10a, Dlst, Nucks1, Rars1, Plscr3, Yars1, Mapkapk3, Atg12, Anapc5, Rpl14, Cars1
